CPC014 A375 6H-BRD-U51951544-10.0
Homo sapiens, Enrichr library LINCS L1000 Chem Pert

Set type: genes differentially expressed after treatment with a drug or compound
Resource: https://clue.io/

Up-regulated or higher (111):
- LILRB3 (leukocyte immunoglobulin like receptor B3)
- ATXN2L (ataxin 2 like)
- GART (phosphoribosylglycinamide formyltransferase, phosphoribosylglycinamide synthetase, phosphoribosylaminoimidazole synthetase)
- HUNK (hormonally up-regulated Neu-associated kinase)
- CD44 (CD44 molecule (IN blood group))
- C2CD2L (C2CD2 like)
- ITGA7 (integrin subunit alpha 7)
- MYCBP (MYC binding protein)
- FGFR3 (fibroblast growth factor receptor 3)
- GSTK1 (glutathione S-transferase kappa 1)
- KIF18B (kinesin family member 18B)
- CDKL3 (cyclin dependent kinase like 3)
- IL6ST (interleukin 6 cytokine family signal transducer)
- CHD8 (chromodomain helicase DNA binding protein 8)
- STK10 (serine/threonine kinase 10)
- EPS8L2 (EPS8 signaling adaptor L2)
- HSPG2 (heparan sulfate proteoglycan 2)
- DNASE2 (deoxyribonuclease 2, lysosomal)
- EIF3G (eukaryotic translation initiation factor 3 subunit G)
- KRT5 (keratin 5)
- WWC2 (WW and C2 domain containing 2)
- COPZ1 (coat protein complex I subunit zeta 1)
- FOSL1 (FOS like 1, AP-1 transcription factor subunit)
- TMEM106C (transmembrane protein 106C)
- RIPOR1 (RHO family interacting cell polarization regulator 1)
- YRDC (yrdC N6-threonylcarbamoyltransferase domain containing)
- HNF4A (hepatocyte nuclear factor 4 alpha)
- NR3C1 (nuclear receptor subfamily 3 group C member 1)
- DNPH1 (2'-deoxynucleoside 5'-phosphate N-hydrolase 1)
- CDS2 (CDP-diacylglycerol synthase 2)
- NR4A3 (nuclear receptor subfamily 4 group A member 3)
- AQP4 (aquaporin 4)
- ACAA2 (acetyl-CoA acyltransferase 2)
- TBC1D1 (TBC1 domain family member 1)
- TGFB2 (transforming growth factor beta 2)
- ALG12 (ALG12 alpha-1,6-mannosyltransferase)
- GGCX (gamma-glutamyl carboxylase)
- GAPDH (glyceraldehyde-3-phosphate dehydrogenase)
- PTCD1 (pentatricopeptide repeat domain 1)
- PROM1 (prominin 1)
- ADCYAP1 (adenylate cyclase activating polypeptide 1)
- CIB2 (calcium and integrin binding family member 2)
- DCAF11 (DDB1 and CUL4 associated factor 11)
- DPT (dermatopontin)
- CPSF7 (cleavage and polyadenylation specific factor 7)
- TIMM44 (translocase of inner mitochondrial membrane 44)
- APOE (apolipoprotein E)
- MRPL24 (mitochondrial ribosomal protein L24)
- CYP1A2 (cytochrome P450 family 1 subfamily A member 2)
- CCND2 (cyclin D2)
- C11orf71 (chromosome 11 open reading frame 71)
- DOCK2 (dedicator of cytokinesis 2)
- PRDM5 (PR/SET domain 5)
- CLN8 (CLN8 transmembrane ER and ERGIC protein)
- FEN1 (flap structure-specific endonuclease 1)
- CCDC59 (coiled-coil domain containing 59)
- LHFPL6 (LHFPL tetraspan subfamily member 6)
- ACOX1 (acyl-CoA oxidase 1)
- PPFIBP1 (PPFIB scaffold protein 1)
- CCND1 (cyclin D1)
- AHCYL2 (adenosylhomocysteinase like 2)
- UTP14A (UTP14A small subunit processome component)
- HUS1 (HUS1 checkpoint clamp component)
- PRKCI (protein kinase C iota)
- C6orf62 (chromosome 6 open reading frame 62)
- ACTB (actin beta)
- NOP14-AS1 (NOP14 antisense RNA 1)
- CSNK1A1 (casein kinase 1 alpha 1)
- CELSR1 (cadherin EGF LAG seven-pass G-type receptor 1)
- DNASE1L2 (deoxyribonuclease 1 like 2)
- CAPN9 (calpain 9)
- COPS8 (COP9 signalosome subunit 8)
- ITGA2B (integrin subunit alpha 2b)
- IFT81 (intraflagellar transport 81)
- LINC03124 (long independently transcribed non-coding RNA 3124)
- PPM1G (protein phosphatase, Mg2+/Mn2+ dependent 1G)
- CARMIL1 (capping protein regulator and myosin 1 linker 1)
- ETF1 (eukaryotic translation termination factor 1)
- INPP5B (inositol polyphosphate-5-phosphatase B)
- ALG8 (ALG8 alpha-1,3-glucosyltransferase)
- DPM2 (dolichyl-phosphate mannosyltransferase subunit 2, regulatory)
- PTPN22 (protein tyrosine phosphatase non-receptor type 22)
- DRD1 (dopamine receptor D1)
- YWHAH-AS1 (YWHAH antisense RNA 1)
- LAMB4 (laminin subunit beta 4)
- ATP6V0A1 (ATPase H+ transporting V0 subunit a1)
- CBLL1 (Cbl proto-oncogene like 1)
- CNPPD1 (cyclin Pas1/PHO80 domain containing 1)
- KNOP1 (lysine rich nucleolar protein 1)
- CCDC7 (coiled-coil domain containing 7)
- ATP8A2 (ATPase phospholipid transporting 8A2)
- NPAS1 (neuronal PAS domain protein 1)
- NR3C2 (nuclear receptor subfamily 3 group C member 2)
- DOCK9 (dedicator of cytokinesis 9)
- IER3IP1 (immediate early response 3 interacting protein 1)
- ATP2A3 (ATPase sarcoplasmic/endoplasmic reticulum Ca2+ transporting 3)
- AGL (amylo-alpha-1,6-glucosidase and 4-alpha-glucanotransferase)
- ZNF512B (zinc finger protein 512B)
- IDH3B (isocitrate dehydrogenase (NAD(+)) 3 non-catalytic subunit beta)
- TAX1BP3 (Tax1 binding protein 3)
- KCND3 (potassium voltage-gated channel subfamily D member 3)
- RRN3 (RNA polymerase I transcription factor RRN3)
- CTNNA1 (catenin alpha 1)
- CDKN2D (cyclin dependent kinase inhibitor 2D)
- SEC22B (SEC22 homolog B, vesicle trafficking protein)
- COCH (cochlin)
- NEU2 (neuraminidase 2)
- KLK13 (kallikrein related peptidase 13)
- PATJ (PATJ crumbs cell polarity complex component)
- ITPR1 (inositol 1,4,5-trisphosphate receptor type 1)
- IPPK (inositol-pentakisphosphate 2-kinase)

Down-regulated or lower (153):
EED, ADAM11, CCND3, ARHGAP28, DERA, AOAH, CD86, TP53BP1, ENTREP3, ALDH3B2, BSPRY, ARHGAP25, ZNF586, HIKESHI, C12orf43, PSEN2, HLA-B, PHGDH, HSPH1, FLOT1, DYNLT1, ARPC2, GJB1, CREBZF, CD48,
ITGB3BP, BCR, COL14A1, GOLGA2, ACTB, DDX4, H4C11, ABCD2, ARHGAP33, ARL4D, DDX19A, CD63, ARSL, CCDC30, BHLHE40, AGPAT4, CYP2A7, CASP3, DNAL4, ZXDB, CALM1, CD8A, CROCC, CCN2, TLCD3A,
CTRL, GNAI3, PTPRK, RINT1, DLEU1, KLHL21, LSM14A, DSC3, ASMT, USP6NL, GOSR2, CYP27B1, NMT1, SORBS3, XPO7, ADAM23, CYLD, AKAP13, JMJD6, ACTN2, RAB3GAP1, MTERF3, ANKRD36BP2, SOX11, ADCK2,
EML3, ADH5, CYP20A1, CCHCR1, CCNT2, SFN, CCNL1, COPS7A, DNAJA3, LIPA, RPN1, DOC2B, HROB, AMACR, FAM184A, DMAC2L, GRIK1, SLC35A1, GRB10, BLZF1, NOSIP, GDNF, MAP2K5, ISOC1, ARHGEF7,
SKIC2, DIAPH1, HCG4B, CASP6, FOXH1, ELAC1, DLK1, ARHGAP32, ATXN7L1, CDX1, ABCA4, RAB11FIP2, GSK3A, ELAVL1, BEX4, EIF5A, GAL, HAND2, KIF14, HERC4, CTF1, EDNRB, TMCO1, DNAH17, LPGAT1,
AMBN, PSIP1, HFE, JADE2, YJU2, NTRK2, AMDHD2, DPYSL3, CDC42EP2, CAPRIN1, IGF2R, ACAA1, TCF20, STAT5B, AURKA, STAT3, IGFBP1, DVL2, NNT, PTK2B, AUP1, AUH, SH3BP5, GPSM3, ATXN3L,
MELK, ASPN, DUS2
